Organism: Homo sapiens
Source: Harmonizome dataset NIBR DRUG-seq U2OS MoA Box Gene Expression Profiles
Set type: drug perturbation
Association: gene-drug perturbation associations by differential expression of gene following drug perturbation
Measurement: gene expression by RNA-seq

Increased expression (61):
- COX7C (cytochrome c oxidase subunit 7C)
- ATOX1 (antioxidant 1 copper chaperone)
- RPS11 (ribosomal protein S11)
- RPLP1 (ribosomal protein lateral stalk subunit P1)
- RPS14 (ribosomal protein S14)
- C19orf33 (chromosome 19 open reading frame 33)
- COX5B (cytochrome c oxidase subunit 5B)
- RPL18 (ribosomal protein L18)
- FAU (FAU ubiquitin like and ribosomal protein S30 fusion)
- NDUFA13 (NADH:ubiquinone oxidoreductase subunit A13)
- RPS19 (ribosomal protein S19)
- COX8A (cytochrome c oxidase subunit 8A)
- ATP5F1E (ATP synthase F1 subunit epsilon)
- RPL18A (ribosomal protein L18a)
- BOLA2B (bolA family member 2B)
- RPS27 (ribosomal protein S27)
- RPL31 (ribosomal protein L31)
- COX6B1 (cytochrome c oxidase subunit 6B1)
- RPL38 (ribosomal protein L38)
- NDUFA11 (NADH:ubiquinone oxidoreductase subunit A11)
- POLR2L (RNA polymerase II, I and III subunit L)
- MYL6 (myosin light chain 6)
- ATP5MF (ATP synthase membrane subunit f)
- NDUFA3 (NADH:ubiquinone oxidoreductase subunit A3)
- RPL13A (ribosomal protein L13a)
- ZNF90 (zinc finger protein 90)
- RPL37A (ribosomal protein L37a)
- UQCR10 (ubiquinol-cytochrome c reductase, complex III subunit X)
- RPLP2 (ribosomal protein lateral stalk subunit P2)
- RPS10 (ribosomal protein S10)
- ROMO1 (reactive oxygen species modulator 1)
- UBA52 (ubiquitin A-52 residue ribosomal protein fusion product 1)
- LGALS1 (galectin 1)
- RPS18 (ribosomal protein S18)
- RPL35 (ribosomal protein L35)
- SNRPD2 (small nuclear ribonucleoprotein D2 polypeptide)
- RPL37 (ribosomal protein L37)
- RPS29 (ribosomal protein S29)
- RPL28 (ribosomal protein L28)
- RPS5 (ribosomal protein S5)
- RPS15 (ribosomal protein S15)
- RPS3 (ribosomal protein S3)
- RPL36 (ribosomal protein L36)
- PSME1 (proteasome activator subunit 1)
- NDUFAF8 (NADH:ubiquinone oxidoreductase complex assembly factor 8)
- COX6A1 (cytochrome c oxidase subunit 6A1)
- RNF181 (ring finger protein 181)
- RPS16 (ribosomal protein S16)
- DTYMK (deoxythymidylate kinase)
- IFITM3 (interferon induced transmembrane protein 3)
- MT1E (metallothionein 1E)
- RPS9 (ribosomal protein S9)
- ANXA2 (annexin A2)
- TMSB10 (thymosin beta 10)
- DDTL (D-dopachrome tautomerase like)
- LAGE3 (L antigen family member 3)
- RPL34 (ribosomal protein L34)
- PIH1D1 (PIH1 domain containing 1)
- C5orf46 (chromosome 5 open reading frame 46)
- NDUFA9 (NADH:ubiquinone oxidoreductase subunit A9)
- POLR2J (RNA polymerase II subunit J)

Decreased expression (1):
ADAM12

Gene set: BA-68-FJ41_0.01uM
Dose=0.01uM, 8-(1H-indol-4-yl)-2,6-bis((3R)-3-methylmorpholin-4-yl)-7H-purine, FRAP1) Inhibitors;Mammalian Target of Rapamycin (mTOR targeting MTOR (Novartis, 60148794)
Link: https://pubchem.ncbi.nlm.nih.gov/compound/60148794
